HPD
Homo sapiens, Harmonizome dataset LINCS L1000 CMAP CRISPR Knockout Consensus Signatures

4-hydroxyphenylpyruvate dioxygenase. The protein encoded by this gene is an enzyme in the catabolic pathway of tyrosine. The encoded protein catalyzes the conversion of 4-hydroxyphenylpyruvate to homogentisate. Defects in this gene are a cause of tyrosinemia type 3 (TYRO3) and hawkinsinuria (HAWK). Two transcript variants encoding different isoforms have been found for this gene. [provided by RefSeq, Jan 2010] (NCBI Entrez Gene Database, 3242)

Link: https://ncbi.nlm.nih.gov/gene/3242
Set type: gene perturbation
Association: gene-gene associations by differential expression of gene A following perturbation of gene B
Measurement: gene expression by L1000 assay

Increased expression (249):
XIC, TUBB6, TFF1, ST6GALNAC2, PODXL, CDH1, PCNA, SCGB2A2, CEACAM6, SCGB1D2, CEACAM5, DACH1, TNNT1, SERPINA1, TACSTD2, TFPI2, H2BC5, AOC1, MYH10, VCAM1, PUDP, BASP1, SLC27A3, HACD3, SCGB2A1,
ADCY9, MARCKS, NPRL2, TFF3, NRN1, HMGCS2, CTSV, E2F2, FGFR3, COCH, SCNN1A, GJA1, DKK3, FOLR1, IGFBP5, CA2, PAK1, FILIP1L, MMP9, MEF2C, AKAP12, ZBED2, CCN2, EZR, KCTD12,
GPX1, BAMBI, NDNF, ESRP1, IL1RN, NCALD, RAB11FIP1, SKAP2, IGFBP2, CDS2, THBS1, YTHDF1, EIF5A, TAGLN, BCL11A, KRT23, PLAT, MAP7, ZW10, GALNT11, AUTS2, ERAP2, MAL, LAMP5, JAM3,
THY1, NTRK2, GPX3, TMEM243, RRS1, CHST15, TMSB15A, ALG8, DPYSL3, UNC13B, ID1, MSLN, ENC1, NUAK1, H2AC6, PELI1, PTPRN2, SMC1A, ADIRF, CCL17, NMRK1, HSPA8, STX3, RBM34, SLC34A2,
BEX1, SLC2A3, ZDHHC11, RFTN1, CLDN3, FOXG1, CXCR4, INSM1, TWIST1, TRIM29, IL17RB, ELF3, ST6GALNAC5, STK10, TNNC1, SH3TC1, ZBTB18, AKT3, SIRT3, ADD3, RPA3, RRBP1, HSPA6, SLCO3A1, CEACAM7,
MKNK2, PPP1R16B, PRPF4, EPCAM, SUSD4, KRT17, BPHL, JAG2, KRT13, CHCHD7, ASS1, MICAL2, CBX1, NEDD4L, KRT15, DIAPH1, UGT2B17, PDE2A, GNAS, TMEM176B, FEZ1, ABHD11, DHFR, SERINC5, PRSS21,
EPHB2, ARMCX2, UBE2G2, DHCR24, FBP1, GPRC5A, ATP8B1, PADI2, AAMDC, BICC1, CAST, CELSR1, RBM47, PEX6, FARP1, MME, KL, DUSP7, PCLO, ACAA2, AQP1, CDC45, GAS6, DMBT1, CALD1,
C2CD5, LIPG, MBOAT7, CEACAM1, HTRA1, LRP2, PTH1R, CRISP3, DLX5, RHOBTB3, ICAM2, RAP2A, PRKAR2B, ECM1, TBX3, SLC25A46, ARFGEF1, EIF2S3, SNX11, ENPP2, MAP4K4, ENTPD4, CRNKL1, TMEM176A, CYP2B6,
NSFL1C, NR4A1, DNAJB6, AKIRIN1, ARHGEF7, FAM131A, CLDN7, MTHFD1, PTPN1, PCCA, CD1B, CGA, TP53BP1, PKIA, AKR1B1, MCM4, PLPP1, EFNB2, TKTL1, EPX, BEX4, SLC22A8, GGH, ADCY1, ARHGDIB,
LPCAT1, VDAC1, TSPAN1, HLA-DMB, STT3A, H2AC8, PTK2, FGF13, CADM1, GSTM3, LMNB1, PWP2, PDGFD, GRB7, SLC18A1, PGBD5, STC1, PHTF2, GOT2, RGS4, ALDH8A1, BAX, IGF1R, SFTPA2

Decreased expression (250):
RPS4Y1 S100A9 S100A7 S100A8 PWP1 KYNU CXCL1 KDM5D LGALS13 APOD REV3L TBC1D31 MAMLD1 G6PD MAPK6 PMP22 TLK2 FABP4 IFI44L EIF1AY MYO5C HERC6 LTBP2 PPIC PDE4B
TNC LTF RAB4A CXCL5 GAS1 SELENOP BAALC BST2 SLC38A1 CXCL2 ADA PLP1 LGALS3BP ACOT9 CD99 ADAMDEC1 CHD9 MDFIC ABLIM1 IGFBP1 MICALL1 CAV1 SCRG1 SELL AKR1B10
RXYLT1 DDX3Y FGG AKR1C2 CKAP4 FNDC3B CCL8 TNFAIP8 PLIN3 CHRDL1 SUPV3L1 TRAF3IP2 EREG TENM1 TFPI PLPP3 ADAM10 MOCOS CD44 CXCL6 COMT FZD6 OAS2 SERPINB4 USP18
BAG2 HPGD TGFBR3 PLOD2 SERPINB9 GGA1 OAS3 PTGER3 HNRNPA1 POSTN SIDT1 GSTA4 SQOR PDCD4 ELOVL2 CXCL3 XYLT1 SORBS1 OAS1 ASPN CCL20 AKR1C1 PBX1 MEOX2 SERPINB3
VPS28 SAXO6 CLU TM4SF20 CSRP1 INPP4B MT2A ACTR6 POLR3B HERC5 TDO2 HPGDS ZIC1 IFI44 TNFAIP6 DCHS1 ABCC2 ASPH IL7 TM4SF4 APLP2 ABCG2 STOM RNPS1 RNF139
SMAD3 CD69 CRY1 PON3 TGIF1 ADH1B MT1G ADGRL3 ALDH1A1 MGLL LY6D SPP1 TBC1D9B HSPG2 TAOK3 UGT2A3 ADGRG6 CROCCP2 TMEM135 SACS CDK2AP1 CSGALNACT1 NPEPL1 CCL2 RGS2
SPRY1 PLTP AKAP7 TMEM267 RAPSN YBX3 PRKACB LHFPL2 SGMS1 FABP5 VGLL3 REEP5 TMEM45A BTG1 SOX11 IL15 AMDHD2 XAF1 KAT2B NAMPT MACF1 TNFRSF1A CD34 COL15A1 CCL19
DDX60 SERTAD2 CD82 MMP1 ZNF706 SRC PLSCR4 ALDH3A1 NACC2 PTPN11 ZEB1 EMP3 PDE4D PTPRZ1 SPART MX1 CCDC59 SMPDL3A FAM216A MMP3 CYP1B1 CST6 NMB WSB2 ABCA1
ATP2B1 ZBTB16 FKBP11 CCL15 ANKRD10 CHI3L2 ZNF432 PDZD8 F2RL1 BCHE TPD52L1 CHPT1 B4GALT6 PRKCB PMS1 RAB23 WTAP MAP3K8 NXT2 OSR2 ESD OLIG2 OSMR GABRP SSH1
MCUB PPP1R14B DENND2D ABHD6 CHFR FGFR1 TANK CLIP1 SDC3 GYG1 FGB ZBBX SLC22A3 ANXA4 KCNN3 DAPK1 GPM6A SAMD4A ACSS3 CAMKK2 TARBP1 HCFC2 ARHGAP12 ARHGAP32 CXCL11
